Organism: Homo sapiens
Source: Enrichr library LINCS L1000 Chem Pert
Set type: genes differentially expressed after treatment with a drug or compound
Resource: https://clue.io/

Up-regulated or higher (67):
AASS ABCA5 ABCC6 ABCC8 ADAMTS6 AKAP13 APMAP ARHGAP12 ASRGL1 BATF BAZ2A BIRC3 BMP3 CBFA2T2 CDHR1 CENPN CHRDL1 CLASP2 CLCN7 CLCNKB COMMD4 CTSL CYP2E1 DPF2 DSG2
ELP4 ENTREP3 EP400 ERGIC3 ESR1 FRS2 GNB5 GRIK1 HDGFL3 HGD HIC2 HSPH1 IGHM ITGA2B ITPK1 KLC2 MACF1 MAP3K3 NAXD NOTCH1 NRF1 NRXN2 OAT PKP3 POLR1HASP
PPP1R14B SOX11 ZNF783 ZNF787 ZNF79 ZNF839 ZNF84 ZNF93 ZNHIT1 ZNHIT2 ZNHIT3 ZNHIT6 ZNRF4 ZP2 ZPBP ZRSR2 ZYX

Down-regulated or lower (21):
ACSBG1, ANK3, APOC4, ARFIP2, ASGR2, ATP4B, CACNB1, CCNC, CCNF, CDK17, DAXX, H3-3B, IFT81, NOLC1, NRIP1, SATB1, STAT5B, TGFBR2, TOR1A, ZMIZ1, ZNF443

Gene list: CPC002 HCC515 24H-pimozide-10.0
